Organism: Homo sapiens
Source: Harmonizome dataset CM4AI KOLF21J CRISPRi Gene Perturbation Atlas
Set type: gene perturbation
Association: gene-gene perturbation associations by differential expression of gene A following perturbation of gene B
Measurement: gene expression by RNA-seq

Increased expression (219):
PRLHR, OPRL1, DIRAS2, DIRAS3, ADAD1, SLC39A5, PTGER2, MS4A15, MS4A14, GLRA3, RSPO1, CEP295NL, TSSK4, SRPX2, CCDC116, SPOCK2, SLC5A9, GPR55, OSGIN1, DSG3, PTH2, CCDC38, MUC22, FAM216B, TMEM52B,
VPREB3, ZC3H11B, LOXL4, PADI6, TGM3, PARP15, ABCD2, CGA, ABRA, ZC2HC1B, VSX1, PRR29, NMUR1, EVPL, OR56A5, TIE1, FGF6, WFDC11, CA6, TRPM5, LOC122455340, G6PC1, ALPG, ALDOB, LTB4R2,
PNLIPRP1, CXCL13, OR2T8, FMO1, SMPX, ETFBKMT, TEKTIP1, CIMIP3, LOC124903372, H3C13, RHEX, CALHM4, MINDY4B, H3C3, PEAK3, SEPTIN12, BDKRB2, MYEOV, TTR, NR0B1, EXOC3L4, SPDYC, C1QTNF8, TLR6, SCRT2,
NKX2-5, TBX20, RNF151, CNTFR, YTHDF1, SPATA25, IMPG1, DYNLRB2, ABCA9, LRRN4CL, HNF1B, GPR83, ZAR1L, VCX3B, KLHL34, CYP2W1, CCDC154, FAM177B, NPFFR1, SPINK9, CCDC27, BAHCC1, MUC13, IL19, DHH,
ZCCHC12, HMGCS2, HPX, MRLN, RAD21L1, EDN2, CLDN34, OR2M3, CRYBB2, CYSLTR1, LCN9, GOLGA6C, PATE4, EGR2, POU4F1, SERPINB8, ESPNL, MGP, ADAM18, LMX1A, STRC, GOLGA8T, CCDC177, CAPSL, CLEC1B,
TTC16, CWH43, SPATA9, CHRNA1, SAMD7, CHIT1, ANKRD55, CTSF, TRIM7, MZB1, CHAD, SLITRK1, PLGLB2, BCL2A1, RGR, FAM25A, STMND1, CLEC7A, AGR2, SPRN, BLID, SLC30A10, CYP2J2, VAX2, CHRM4,
ZNF366, OR14A16, UROD, SCN2A, HS6ST1, SMYD3, ZNF175, NIFK, CACNB2, PIKFYVE, ARPC3, DDX56, SIMC1, CFAP70, MT1G, PECAM1, CSNK2B, WDR93, SLCO1C1, SMYD2, KLHL1, LRRC56, FXR1, ELMOD2, IRS4,
CELSR3, ETFA, OLFM3, RENBP, CIMAP2, ZNF534, OPRK1, CHST11, CIITA, SAMD5, CRYBG3, GOLPH3, PHGDH, EML5, SH2D3C, THOC6, ETFB, TRIM23, FBXO2, FBP2, DES, RIMS2, CD101, FAM229A, ENTPD2,
S100Z, PRSS50, C19orf53, CHID1, ATG16L1, NME9, ZNF10, POLR2K, ALDH5A1, GLRX5, AVEN, SMAD7, PADI4, GRHL2, MTG1, PRH1, MTRF1, PUS7L, NEK8

Decreased expression (94):
SLC5A5, CCDC158, MRRF, P2RX7, GPR171, TNFRSF11B, PPP1R3D, PARP8, SHISA3, ZNF396, ICAM4, GLT6D1, R3HDML, MEIG1, ATOH7, GMFG, RBIS, HAO2, FAM107A, CD48, ZC3H11C, ASB15, SLC6A7, IZUMO3, MUC1,
CD160, CPNE8-AS1, PSORS1C1, HLA-G, C14orf119, BAIAP3, IGIP, SLC25A31, KPNA7, TEKT5, KMO, RSPH4A, PGR, POU3F2, HSD17B13, MCF2L, COL10A1, MAGEL2, TNFRSF12A, LMTK2, FGD6, DNAJC17, ZNF14, PATL2, PRXL2C,
SEPTIN4, TRIP12, PCDHAC1, EVL, WSCD1, C15orf40, DCBLD2, AHCY, EXTL1, PEX1, ADGRB2, SUCLG1, CCDC138, TTF2, BCS1L, EIF3B, ITGA2, COPZ1, CEACAM1, CYCS, SH3D19, ZNF92, ISM1, DNAJB5, UCP2,
BORCS6, ZC3H14, VIM, SRP14, NUP107, PLPP6, PRDX6, TLR3, TRIL, SACM1L, PHF8, CELF1, MSRA, PKD1L3, RELL2, KLF12, APOM, SNRPA, SETD3

Set: SIX3
SIX homeobox 3. This gene encodes a member of the sine oculis homeobox transcription factor family. The encoded protein plays a role in eye development. Mutations in this gene have been associated with holoprosencephaly type 2. [provided by RefSeq, Oct 2009] (NCBI Entrez Gene Database, 6496)
